MGS1214 Murine age8wk gastroc tenotomized d2 v casting immobilized d2 GSE25908
Mus musculus, Enrichr library SysMyo Muscle Gene Sets

Study: GSE25908
Set type: genes differentially expressed in disease samples or models against controls
Resource: http://sys-myo.rhcloud.com/

Down-regulated or lower (108):
Abhd12, Acsl1, Acsl4, Adgrl4, Agmo, Ampd3, Anpep, Apod, Arhgef2, Arnt, Asap2, Atp2a2, Atp6v1a, AW549877, Bmal1, Ccndbp1, Cd38, Cirbp, Cldn1, Cldn5, Cnnm3, Creb3l1, Cstb, Ctnnb1, Ctsk,
Ctsl, Cul4b, Dazap2, Dctn4, Ddx46, Ddx56, Dnajb9, Dnpep, Efnb2, Ercc3, F3, Fgf7, Fst, Galnt15, Gas1, Gna13, Gspt1, Heyl, Cpd, Inmt, Itm2b, Klhl24, Klra4, Lonp2, Man2b1,
Med14, Mex3d, Mfap2, Mindy1, Mmp14, Mmp2, Msh6, Mtmr9, Npc1, Nploc4, Oga, Ogn, P4hb, Pamr1, Pcdh1, Pdgfra, Pecam1, Plgrkt, Pnrc1, Ppfibp2, Psmd12, Pwp1, Pxk, Ranbp9, Rbpj,
Retreg1, Rps6ka5, Scara5, Sec24b, Sel1l, Serpinf1, Sgpl1, Slc25a17, Slc43a2, Snn, Spg21, Stard7, Stat5a, Strn4, Tgfbr1, Tgfbr2, Tgfbr3, Thbs2, Timp2, Tm4sf1, Tmem100, Tmem140, Tnnc1, Tnni1, Tnnt1,
Tnpo1, Tpm3, Tubgcp2, Twf2, Ubc, Vamp8, Wdfy1, Zfp784
